# BRD-K09203354

Organism: Homo sapiens
Source: Harmonizome dataset LINCS L1000 CMAP Chemical Perturbation Consensus Signatures
Set type: small molecule perturbation
Association: gene-small molecule associations by differential expression of gene following small molecule perturbation
Measurement: gene expression by L1000 assay

Increased expression (210):
DNAJC7 PUM1 EIF6 DIDO1 TNPO3 NUCLEOLIN NCAPH ITM2C TTLL4 UTP6 ARHGAP25 SNRPA LARP4B OR2B6 PLEKHA1 IMMT CCHCR1 DHRS9 AMHR2 AQR SOSTDC1 PI4KA DHX16 C22orf46P ZC3H7B
H2BC9 IK KREMEN2 ERCC3 RTCB NEIL3 HJURP GIGYF2 ATP5F1B UBE2I PDCD11 USH1C LONP1 CCT2 OR2W1 MKI67 SON EIF3K CALML5 PSMD1 PPIL2 NFX1 PRODH GDNF AATF
UBAP2L P2RY4 WDR55 MARS1 CUL1 ANAPC1 SUGP1 CNNM2 PTCD3 LIMD1 KCNN3 TUFM DDX56 IFNA10 YWHAH LYST TPX2 CNOT1 B3GALT5 TCOF1 LIG3 AP3B1 SNRNP40 CEACAM4 IFNA7
ALOX12B AGBL2 GAL MTNR1B MCHR1 C1orf35 BTNL2 DDX23 PKMYT1 MCM10 FGF2 CDK5RAP1 KRT76 SLC25A5 SIRT6 SMG9 IFNA14 GRAMD1B ZNF280A HCFC1 PDE8A IL17RA MYB UPF1 MTMR11
CWC25 MIS18A U2AF1 PRORP PRPF8 RHPN1-AS1 PCBP2 CABIN1 H2BC5 BAZ1B MTO1 SMARCC1 EIF2B5 DHX38 USP13 ZNF609 TOP3B CARS1 PSMD11 CAMK1G SLC15A3 CDT1 UCK2 DHX35 MAST1
ABCF1 H2BC17 LRIG2 RHOT2 ZNF215 MS4A2 OGFR CFAP298 RBM5 NAT10 HNRNPA1 KDM1A SRSF4 CES3 DHDDS ATXN7L3B RAD52 ITGA6 HNRNPM ELAVL1 LUC7L PCNT RIGI NSUN5 ZNF207
PEX2 HSPB1 TAS2R7 UBR4 GINS4 PIAS1 BRME1 OGDH ARHGEF16 CALB2 NCAPD2 MRPS34 IFNA17 HOXC11 KPNA6 NECAP2 SLC2A11 GUCA2A GPATCH1 CTNNA1 NCOR1 ZFAND3 TRAM2 ABCD2 PPWD1
WDR46 SPTBN5 MICAL3 STAT2 TOMM40 BCL2L10 MPO BLTP2 NUP62CL OTUB2 NEU3 DUSP1 ERN1 EPHB4 SH2D2A AKT2 SNRPD3 RBM28 KRT20 UBE2L3 CDCA3 FLNB DUS2 CPNE6 TCF20
IL19 SART1 GPR162 MUC2 AHNAK RAD50 NOLC1 GPR37 EIF4H CD5

Decreased expression (236):
ATMIN, TRIB1, OXCT1, MYL12B, C5orf22, GALNT1, VAPA, UBE2D1, SLC12A8, HIF1A, GOLT1B, PHLDA2, C1D, PDCL, LRRC40, CPNE3, LAMC2, ACSL1, TMEM106B, PPP4R1, GOLPH3, HPRT1, COX16, GMFB, GNG10,
TM9SF2, RECQL, NAMPT, BAZ2B, ITGAV, MYL12A, RAP1A, ARB2A, LAMP2, CYRIB, RDH11, FAM3C, GMNN, AHR, SNCA, UBXN2B, DCN, TAX1BP3, TNFRSF9, G3BP1, LZTS3, YIPF4, KLHL2, PIK3C2A, LYPLA1,
EOGT, GLS, IMPA1, SGPL1, MMD, SOS2, HACD2, RFK, LY75, PPM1B, PSMG2, AREL1, CXCL2, RAP2A, TLL2, SEH1L, NAA50, COMMD8, DCUN1D1, IL1RAP, APPL1, ZNF410, ADAMTS5, APPBP2, RMDN1,
RAB33B, DNAJB14, RAP2B, RHOQ, IFT25, NFKBIA, PAQR3, TAF2, ANGEL2, ACTL6A, PHTF2, USP32P2, CAPZA1, ZNF468, HAS1, USP46, DNM1L, TMX1, SOCS3, PFDN4, SUSD6, SPINT1, VPS26A, ACTR3, MICU2,
SLC19A2, ABI1, FAM110B, BMAL1, MAP3K8, NINJ2, CAMLG, LXN, TMED2, TMEM9B, FOSB, TIPRL, NUDT4, TNFAIP6, NDUFB1, TCTA, PTBP2, CYP1B1, SPX, RAB2A, CAMSAP2, DENR, RNF144A, ACSL4, RLIG1,
SOD2, CBLB, EGR3, TCEAL4, ZNF813, MILR1, SNRPG, FPR1, TMEM267, B3GALNT1, EPB41L2, ACBD3, TMEM183A, PLEKHF1, FZD1, SLC25A32, MAF, STS, PDGFRL, STK3, SUPT7L, SMC5, PPP1CB, UBE2W, IL15,
S100A13, MMP13, GUCY1B1, PRPS2, UBE2NL, PINLYP, SC5D, EGR2, VGLL3, ERMP1, MPPE1, ZFAND1, IFNGR1, UFL1, LGALS3, TAF5L, LINC00667, TMEM50A, CMC2, ZNF443, OSBPL8, ATF2, SNX4, STXBP3, YTHDF3,
C1GALT1C1, ATP8A1, JAG1, KDELR2, CRIPT, CCNA2, SLC25A16, TSNAX, LYPD1, UBE2N, OMD, LAT2, ZFAND6, KATNBL1, ASAH1, EGR1, BCAT2, MBIP, CRISPLD2, KRAS, NR4A1, SLC16A7, RAP2C, ERO1A, ERG28,
NNMT, EIF4E, ANOS1, PRELP, P3H4, C1GALT1, SPCS3, STEAP1, E2F3, HIGD1B, SRD5A3, FUBP3, STAG2, ELF3, ZNF124, AZI2, STX6, SEC24A, MUC1, DRC8, NHS, PNPLA4, CLDN16, TDO2, CD302,
QKI, ITGBL1, PLLP, VBP1, CDC73, SNRNP27, FKBP3, SRPRB, GFPT2, ARID4A, FECH
